Set: allergic asthma DOID-9415 human GSE41649 sample 716
Species: Homo sapiens
Database: Enrichr library Disease Perturbations from GEO
Study: GSE41649
Set type: genes differentially expressed in disease samples or models against controls
Resource: http://www.ncbi.nlm.nih.gov/geo/

Up-regulated or higher (329):
ABCA5, ABCC1, ABHD11, ACKR1, ADGRL4, ADH7, ADI1, ADRA2A, ADSS2, AHNAK2, AKR1B10, ALAS1, ALDH3A1, ALOX15, ALPL, AMFR, ANO1, ANXA1, APOBEC3A, APPL2, ATF3, ATP13A2, BACE2, BMERB1, C1QTNF1,
CAMK1D, CAPN15, CBR1, CBR3, CCDC181, CCL2, CCL8, CCN1, CCN2, CCT6B, CD151, CD34, CD44, CDC37, CDC42BPB, CDH5, CDK7, CEACAM5, CEMIP2, CFI, CH25H, CHI3L1, CHMP5, CIB1, CKS2,
CLC, CLCA1, CLCA2, CLCA4, CLDN10, CLDN7, CLIC3, CMC2, CNIH4, COL15A1, COL16A1, COL17A1, COL18A1, COL3A1, COL4A2, COL7A1, COMP, CPA3, CROCCP2, CSF2RB, CST1, CST2, CST4, CSTA, CTSC,
CXCL10, CXCL11, CXCL13, CXCL9, DARS1, DDX39A, DDX3Y, DHRS9, DHX35, DLST, DNAAF2, DNAJC15, DSE, DSG3, DUOX1, DUOX2, EFHD2, EGFL6, EIF1AY, EIF3CL, ELP5, EMCN, ENDOG, ENO1, EPS8L1,
ERI3, FA2H, FABP5, FAM50A, FCGBP, FGFBP1, GALE, GALNT12, GALNT6, GALNT7, GCH1, GCLM, GDE1, GGH, GNA14, GNG11, GPX1, GPX4, GSN, GTF2E2, GZMA, GZMB, H2AC19, H2AC6, H2BC21,
HBA1, HBB, HCP5, HERC6, HIRA, HPGD, IFI27, IFI35, IFI44, IFI44L, IFI6, IFIT1, IFIT2, IFIT3, IFITM1, IFT25, IFT81, IGFBP3, IL13RA2, IL1R2, IL32, IRF7, ISG15, ISG20, ITGB3BP,
JAM2, JPT1, KCNJ16, KDM5D, KLF3-AS1, KLF4, KRT13, KRT14, KRT23, KRT6A, KRT6B, KRT6C, LAP3, LGALS7B, LIF, LMNB1, LOX, LSM2, LSM8, LSR, LY6D, LY6E, LY96, LYPD3, MATN3,
MCTP1, MCUB, MEOX1, MFAP2, MGMT, MICALL2, MIR21, MMP10, MRPL13, MRPL15, MRPL4, MTCH2, MUC1, MUC2, MUC4, MUC5AC, MX1, MX2, MYL9, MYO18A, MYO1D, MYO1E, NCF2, NDUFA7, NEAT1,
NMI, NMU, NOS2, NQO1, OAS1, OAS3, OASL, OR7E14P, PALMD, PAMR1, PARP12, PFKP, PGAP6, PGD, PHF11, PIAS3, PITPNM1, PLA1A, PLA2G2A, PLAAT4, PLS1, PLSCR1, PLVAP, PLXNB1, PMAIP1,
PMEPA1, PNP, POLR2E, POR, POSTN, PPOX, PRF1, PRODH, PSPH, PTP4A3, RAB11FIP1, RAB25, RAB38, RAB5C, RAMP2, RIGI, RIT1, RNF19B, RPS4Y1, RRM2, RSAD2, RTEL1, RTP4, RUFY2, RYR3,
S100A14, S100A2, S100P, SAMD9, SAMSN1, SCAMP4, SCGB2A1, SECTM1, SELP, SERPINB1, SERPINB10, SERPINB2, SERPINB3, SERPINB4, SERPINE2, SF3B4, SFN, SFRP1, SGK1, SH3BGRL3, SH3TC1, SIGIRR, SIX2, SLC25A28, SLC25A32,
SLC2A10, SLC38A6, SLC52A2, SLC6A14, SLCO2A1, SNRNP25, SOX18, SPG7, SPINK5, SPRR1A, SPRR1B, SPRR3, STAP2, STN1, TBPL1, TCERG1, TCIM, TCIRG1, TFF3, TIE1, TMEM165, TMPRSS4, TNC, TNFRSF11B, TNFRSF21,
TNFSF10, TP53TG1, TPGS2, TPSAB1, TPSB2, TRAK1, TRIM16, TSGA10, TSPAN3, TSPAN8, TTC12, TXN, TYMP, UBD, UBE2S, UCHL3, UPK1B, USP18, USP9Y, VCAM1, VPS37B, VPS37C, WARS1, WDR11, XAF1,
ZNF273, ZP3, ZSCAN31, ZWINT

Down-regulated or lower (271):
HERPUD1, PLEKHO2, JCHAIN, BLOC1S5, GSTT1, RPS4X, KLRB1, WIF1, ITM2C, RBP4, DOK5, GPC3, IGLV1-40, FBXO17, GAS1, PJA2, CREB3L2, IGK, IGKV3D-15, IRS2, SLC12A2, CD2, PENK, DEPTOR, GRP,
LY86, PIGR, NUCB2, GREM2, AMPD1, FMO2, CP, SIT1, LCN2, HLA-DQB2, GSTM5, LTBP2, ACKR3, C6, JAM3, AZGP1, RNASE6, CES1, SERPINA3, TMEM47, C4BPA, IGHG2, COLGALT2, PIK3R1, DCN,
SESN1, IGLL3P, MSMB, LMO3, CDX1, CRISP3, ABCA8, CCL21, ZBTB16, FKBP11, SFRP4, ASXL2, LINC01140, MZB1, CHGA, MAOB, PRB4, CRYAB, OGN, TCEAL2, NR1D2, NOP53, NTS, BEX4, C7,
TLR5, IGKC, STEAP1, ZBTB20, C3, DPT, DYRK3, SOX10, LTF, CCR7, BBX, HLA-DQA1, PRKCB, HSPA1B, SLC38A1, NKX3-1, XIST, TRAC, ITGA8, MGP, LOC100294341, SLC38A2, IGKV1-5, IL7R, NDRG1,
C14orf132, EDNRB, SUSD4, TMT1A, CXCL1, PROS1, DDX17, CYTL1, SIRAL2, PTGDS, ADH1B, REEP1, PROM1, RPL38, STATH, FOLR2, FLRT3, LPO, LUM, NIBAN1, GATM, ANGPT1, FGL2, LHFPL6, P2RX5,
GSTA3, PGLYRP4, SRPX, LPXN, TFF1, PMP22, SEC62, EFHD1, PPP1R3C, HLA-DQB1, SLIT2, TMEM100, SOX9, LRRC61, OLFML3, PIP, SCD5, PLSCR4, SCGN, CX3CR1, RARRES1, SARAF, FAM107A, CDK14, CFD,
RPS11, CYP2A6, IGKV4-1, RTN1, OPHN1, SCGB1A1, KCTD12, NUDT11, CD79A, ADGRG6, CRISP2, CD302, IGFBP6, S100A1, TOMM7, AKAP12, SGCE, PRRC1, ZNF430, LTB, MLIP, LOC100507328, CYAT1, PNRC2, KCNN4,
LEPR, TRBC1, GPX3, IGLV1-44, IL17RA, PIGN, CHP2, FKSG49, A2M, ODAM, SSR4, FRZB, ERAP2, FCER1A, NELL2, TENT5C, PLPP3, TCF21, SFTPA2, CHRDL1, TMEM45A, SEMA5A, IGL, ZNF652, MS4A6A,
GSTA1, HMBOX1, CILP, MYH10, CD27, FCGR2B, ACAN, PTPRC, IGLJ3, CXCR4, OSBPL1A, CYP2A7, MUC5B, HSD17B2, TNFRSF17, ANOS1, HTR1E, PNMA8A, MS4A1, SAA2, TSC22D3, PEG10, MUC7, IGLC7, RFPL3,
IGKV1OR2-108, CHRM3, SYT2, CAMK2N1, FBLN1, BPIFA1, COL2A1, CYP26A1, CD14, TCN1, GHR, BIN2, PRR4, MATN1, PI3, IGHV3-23, CYP2B6, KAT6B, LONP2, MYOC, RPS23, G0S2, CERK, CLEC3B, CCL19,
NCKAP1L, RARRES2, PRB1, DMBT1, POU2AF1, PDGFC, LOC100133583, SELENOP, PRY, CXCL6, TIMP3, CYP2F1, PRPH, ITGB2, CXCL12, MXRA5, MBOAT2, LOC652493, RELN, TSPYL5, GLYR1
